Organism: Homo sapiens
Source: Harmonizome dataset Tahoe Therapeutics Tahoe 100M Perturbation Atlas
Set type: drug perturbation
Association: gene-drug perturbation associations by differential expression of gene following drug perturbation
Measurement: gene expression by RNA-seq

Increased expression (100):
SERPINE1, FTH1, IGFBP3, PLOD2, TRIO, MYH9, UGCG, SLC12A8, SMAD3, ENO1, ZNF841, EIF4G2, ATP13A3, AHNAK, B2M, NDRG1, PABPC1, FLNA, TMSB4X, VEGFA, FN1, CALR, HLA-C, ANKRD11, HLA-E,
ACTG1, ANXA2, BHLHE40, ELL2, FLNB, ASAP1, PGK1, TPM3, COL5A1, ABCA1, EXT1, PALM2AKAP2, SPTBN1, RNF213, NAV2, CD44, RBPJ, HLA-A, ANKRD33B, ANXA1, PDIA3, POTEF, TGFB2, TNFAIP3, UBA6,
LIMCH1, CANX, COL7A1, PODXL, P4HB, KDM2A, ITGB1, ADM, ZNF292, TSC22D2, GLS2, CRIM1, HSP90B1, RND3, FGFR1, CCNL1, WAC, ACTN1, ITCH, LAMC1, RAB6A, NUP58, TPD52, OLR1, RUNX1,
SET, PPP1R15B, FOSL1, F3, SEC61A1, NEDD4L, BNIP3, PRKDC, TXNRD1, ARRDC3, UACA, PPP3CA, MSN, PLK2, NSD2, USP3, PICALM, MAP1B, PTPRG, KLF7, SQSTM1, DSCAM, NAMPT, SF3B1, CRYBG3

Decreased expression (100):
FTL, HSPA5, TPT1, TMSB10, RPL35A, DLG1, VDAC1, RPS6, VIM, PLIN2, HSP90AA1, TUBB, RPLP1, RPS24, S100A10, GAPDH, MT2A, YWHAB, YWHAE, CALM1, HNRNPH1, ARFGEF2, RPL34, UFM1, CBX3,
CALM2, RPL9, HMGB1, SCFD2, SLC25A36, ZCCHC7, RPLP2, SH3RF1, MORF4L2, RPL36A, SCD, PNRC1, SEPTIN2, E2F7, CCL5, RPS23, ZBTB20, CCT4, RASAL2, UGGT2, RPS19, AFF4, GLRX, CNOT2, RPL11,
COPB1, CCT6A, NALF1, RPL4, NIPBL, RPL12, NOL7, ZC3HAV1, NF1, MAPKAP1, PDCD5, USP34, RPL37, RB1, FNDC3A, ASPM, HDLBP, TUT7, MYL12A, GCC2, HMGN2, LTN1, ATP5F1E, ANKRD17, PFDN1,
ZNF33A, CPNE1, OSMR, RAB1B, S100A6, RPL19, NUP155, ARPC5, LAMTOR5, FBXO34, RPL23, BTG1, JMJD1C, BRCA2, SCFD1, RPLP0, SH3BGRL3, SERF2, UQCRB, GOLGA2, GOLT1B, TMEM87A, SDK1, BLTP2, BTG3

Gene set: Benztropine (mesylate)_J82
Benztropine (mesylate) perturbation in J82 cell line (Tahoe Therapeutics)
